Organism: Homo sapiens
Source: Enrichr library LINCS L1000 Chem Pert Consensus Sigs
Set type: genes differentially expressed after treatment with a drug or compound
Resource: https://maayanlab.cloud/sigcom-lincs/#/Download

Up-regulated or higher (246):
ACSL4, ACTB, ACTG2, ADD3, ADGRL4, ADK, AK4, AKR1B10, AKR1C2, AKR1C3, ALB, ALDH1A1, ALDH2, ALDOA, ALDOB, ALOX5, ANG, ANPEP, ANXA1, ANXA11, ANXA3, AOC1, APOB, APOC3, APOH,
APOLD1, AREG, ARG1, ASAP2, ATAD2, ATF3, ATP1A2, ATP5F1C, ATP5F1E, B3GALNT1, BDNF, BEX4, BPI, BZW2, C5, CA2, CAP2, CAV1, CDH1, CDH2, CEACAM8, CFD, CHAC1, CHEK2, CHMP2B,
CIB1, CLIC3, CMC2, CNBP, CNN1, COMMD10, COX7B, COX7C, CP, CPNE1, CRISP3, CRP, CSPG5, CXCL8, CYBA, CYP26B1, CYTL1, DBI, DCK, DCLRE1C, DEFA4, DENND1A, DIMT1, DIO1, DMBT1,
DNMT1, EBAG9, EPHA3, EPHB2, ETS2, F2RL1, FABP1, FABP5, FABP7, FAM107A, FAM162A, FDX1, FERMT2, FGB, FHL1, FOXF1, G0S2, GABRE, GATM, GC, GDF15, GGH, GJA1, GLUL, GNAS,
GNG5, GOLT1B, GPC3, GPX1, GPX3, GRB14, GSTA1, GSTM3, GSTO1, HACD1, HEBP2, HILPDA, HMGB2, HP, HSBP1, HSPA14, IDH2, IDI1, IGFBP1, IL33, IL6ST, ITGA6, ITGAE, KCNAB1, KCNJ16,
KLHDC2, KRCC1, LACTB2, LAMC1, LBP, LCN2, LGALS3BP, LOX, LPL, LRRC17, LTBP1, LTF, LXN, LYZ, MAT2B, MECOM, MED28, MFAP4, MGAM, MNAT1, MPC1, MPZL2, MRPL13, MRPL57, MS4A3,
MT1E, MT1F, MT1HL1, MT1M, NEBL, NGRN, NMI, NPY, NSA2, NXT1, ODC1, OLFM4, ORM1, PAH, PCK1, PCOLCE2, PDE3B, PECR, PENK, PEX11A, PHACTR2, PHYH, PIP4K2A, PKIA, PLA2G2A,
PLK1, PLPP3, POLR2G, PPP1R1A, PRAME, PSMA7, PSMD10, PTGDS, PTX3, RAB5IF, RARRES1, RBP4, RGCC, RGS4, RGS5, RHOBTB1, RHOBTB3, RIDA, RNF167, RPIA, S100A7, S100A9, S100B, S100P, SCAND1,
SCRG1, SDC2, SELENOW, SERPINA3, SERPINB1, SH3BGR, SH3BGRL3, SLC19A2, SLC2A10, SLC4A4, SNRPG, SNX3, SORBS1, SORD, SOX11, SPINK1, SRC, SST, SSX2IP, STAM, STC1, STOM, SVIL, TF, TFPI,
TFPI2, TFRC, TIMP4, TMEFF1, TMEM126B, TMEM38B, TMEM47, TMT1A, TOX, TPSAB1, TPSB2, TRAF5, UGT2B28, UGT2B4, UXT, WAC, WTAP, XPNPEP1, YBX1, ZIC1, ZNF410

Down-regulated or lower (247):
PLXNC1, TDRD12, ACSL1, IRS1, NEDD4L, ALDH3A2, COL7A1, CHST15, NBR1, VCAM1, FOXO1, SLC75A1, SOX9, CCNG2, DNAJC12, JAG2, BHLHE41, IFIH1, SFTPB, LAMC2, CLTC, TXNIP, MEF2C, ABCC5, SLC6A8,
DAPP1, PLK2, SDC1, CYTIP, P3H2, PAK3, CD14, ESYT1, NME3, ASXL2, MICAL3, LRP4, KCNN2, IL2RB, HOPX, COL10A1, LMNB2, PDGFRA, PDE4A, EFNB2, SLAMF1, EPCAM, MAFB, KRT7, AP2A2,
TP63, PRUNE2, CASP10, PRSS21, RAB40B, NID1, F13A1, CCN3, BPIFA1, GRB7, TIMP1, PLXNA1, LMNA, ITGA3, FERMT1, SLC1A4, SORL1, SLAMF7, AMIGO2, RPRD2, DCLK1, CDH11, PFKM, KRT17, MAF,
DHRS1, LAMB3, PTPRN2, CERS6, PIP, COLEC12, NKX2-1, TM9SF3, GALNT10, STAR, DIPK1A, MMP7, CCT3, TCTA, FDXR, MCOLN1, AGRN, ITFG1, LY75, SUN1, L1CAM, IKZF1, GSTZ1, GUSB, HOXC6,
TRIM29, RRAS2, THBS2, PLD3, MBOAT7, FAM3C, EIF3B, JAG1, CDC25B, DST, STX3, CACNB3, SIDT2, PARP2, CHERP, TFAP2C, BMP2, VDR, LAMP5, CXCL5, ADO, CTNND1, SMARCC2, MED24, KCNS3,
FHOD3, MLPH, CDC42EP4, SYT17, CRYBG1, CEACAM5, CHL1, ZNF512B, RXRA, SPEN, PTCH1, MSLN, CLDN1, ACSL5, LPCAT1, DUSP10, ZNF217, SOWAHC, NFKB2, MKRN1, MZB1, TMEM131, TCF7L2, NPIPB3, ST6GALNAC5,
LSR, DIP2A, TMEM176B, SRRM2, RUSC1, POSTN, CCL5, DUSP5, EBI3, ATP8A1, CAVIN3, TMEM132A, PSMD3, CHRNA3, RCN1, P4HB, ACKR3, AIM2, DNAJB2, POU2AF1, OVGP1, EFNA1, MICALL1, TLE4, SPATA20,
SYT1, ZBTB38, EHD3, BGN, LRRC15, FBXO2, NEFM, GATA3, CDK14, CX3CR1, ANKRD10, MUC4, TNFRSF17, PIEZO2, ASPN, TLR4, PLCB3, NLRP2, DYNC1LI2, DLK1, FSCN1, SEMA3C, SFTPA2, JCHAIN, FKBP2,
SPON2, PCGF2, TRANK1, CST1, ATXN1, PER3, PLS3, PGAP3, GPC1, SFRP4, PGGHG, HEY1, NCOR2, ARIH1, CXCL14, COL5A2, HOMER3, SCN3A, CDK19, PYCARD, KIAA0930, CCL4, TSPAN6, CCN1, CDK5RAP3,
RRM1, HSPA6, SPOCK1, NFATC3, CCDC28B, TSKU, SLC34A2, MYO6, CCN2, GOLM1, RNF19B, BSCL2, SHB, NFE2L3, AHNAK, ZNF264, CYP1B1, TNFSF10, SNAI2, CTSL, RFX5, METRN

Set: SA-1459173
